Organism: Homo sapiens
Source: Enrichr library LINCS L1000 Chem Pert
Set type: genes differentially expressed after treatment with a drug or compound
Resource: https://clue.io/

Up-regulated or higher (73):
- ADAM22 (ADAM metallopeptidase domain 22)
- ADH5 (alcohol dehydrogenase 5 (class III), chi polypeptide)
- ADRA2B (adrenoceptor alpha 2B)
- ADSL (adenylosuccinate lyase)
- AGL (amylo-alpha-1,6-glucosidase and 4-alpha-glucanotransferase)
- AKAP13 (A-kinase anchoring protein 13)
- AOX1 (aldehyde oxidase 1)
- APOOL (apolipoprotein O like)
- ARHGAP12 (Rho GTPase activating protein 12)
- ATP6V0E1 (ATPase H+ transporting V0 subunit e1)
- CCHCR1 (coiled-coil alpha-helical rod protein 1)
- CNOT3 (CCR4-NOT transcription complex subunit 3)
- COL4A3 (collagen type IV alpha 3 chain)
- COLQ (collagen like tail subunit of asymmetric acetylcholinesterase)
- DDX28 (DEAD-box helicase 28)
- DICER1 (dicer 1, ribonuclease III)
- DMWD (DM1 locus, WD repeat containing)
- DTNA (dystrobrevin alpha)
- DTX2 (deltex E3 ubiquitin ligase 2)
- EDA2R (ectodysplasin A2 receptor)
- EDEM1 (ER degradation enhancing alpha-mannosidase like protein 1)
- EPHA3 (EPH receptor A3)
- EPS15 (epidermal growth factor receptor pathway substrate 15)
- GJB3 (gap junction protein beta 3)
- GOLGA2 (golgin A2)
- H2BC8 (H2B clustered histone 8)
- HAVCR1 (hepatitis A virus cellular receptor 1)
- HBB (hemoglobin subunit beta)
- HCCS (holocytochrome c synthase)
- HNRNPA3 (heterogeneous nuclear ribonucleoprotein A3)
- HSP90B1 (heat shock protein 90 beta family member 1)
- IMPG1 (interphotoreceptor matrix proteoglycan 1)
- INPP4A (inositol polyphosphate-4-phosphatase type I A)
- JUN (Jun proto-oncogene, AP-1 transcription factor subunit)
- KRT10 (keratin 10)
- KRT16 (keratin 16)
- KRT5 (keratin 5)
- LILRB3 (leukocyte immunoglobulin like receptor B3)
- NMT1 (N-myristoyltransferase 1)
- NOX4 (NADPH oxidase 4)
- NPM1 (nucleophosmin 1)
- NPY (neuropeptide Y)
- NQO2 (N-ribosyldihydronicotinamide:quinone dehydrogenase 2)
- NSUN6 (NOP2/Sun RNA methyltransferase 6)
- NUP210 (nucleoporin 210)
- OGFRL1 (opioid growth factor receptor like 1)
- PKLR (pyruvate kinase L/R)
- PPCDC (phosphopantothenoylcysteine decarboxylase)
- PSORS1C2 (psoriasis susceptibility 1 candidate 2)
- PTK2B (protein tyrosine kinase 2 beta)
- RAB11FIP2 (RAB11 family interacting protein 2)
- RAB5A (RAB5A, member RAS oncogene family)
- RFPL2 (ret finger protein like 2)
- RIMS2 (regulating synaptic membrane exocytosis 2)
- SIRT3 (sirtuin 3)
- SLC30A10 (solute carrier family 30 member 10)
- SLC38A6 (solute carrier family 38 member 6)
- SLC38A7 (solute carrier family 38 member 7)
- SLC3A2 (solute carrier family 3 member 2)
- SNAPC3 (small nuclear RNA activating complex polypeptide 3)
- SOX11 (SRY-box transcription factor 11)
- SPR (sepiapterin reductase)
- TBC1D1 (TBC1 domain family member 1)
- TCTA (T cell leukemia translocation altered)
- TM4SF1 (transmembrane 4 L six family member 1)
- UTP14A (UTP14A small subunit processome component)
- VEGFA (vascular endothelial growth factor A)
- WSB1 (WD repeat and SOCS box containing 1)
- XK (X-linked Kx blood group antigen, Kell and VPS13A binding protein)
- ZC3H7B (zinc finger CCCH-type containing 7B)
- ZNF33B (zinc finger protein 33B)
- ZNF586 (zinc finger protein 586)
- ZNF83 (zinc finger protein 83)

Down-regulated or lower (60):
- ABCA6 (ATP binding cassette subfamily A member 6)
- ACKR4 (atypical chemokine receptor 4)
- ACOT7 (acyl-CoA thioesterase 7)
- ACSL5 (acyl-CoA synthetase long chain family member 5)
- ADAMTS2 (ADAM metallopeptidase with thrombospondin type 1 motif 2)
- AHNAK (AHNAK nucleoprotein)
- AP2B1 (adaptor related protein complex 2 subunit beta 1)
- ASGR2 (asialoglycoprotein receptor 2)
- ATAT1 (alpha tubulin acetyltransferase 1)
- BATF (basic leucine zipper ATF-like transcription factor)
- BCR (BCR activator of RhoGEF and GTPase)
- C6orf62 (chromosome 6 open reading frame 62)
- CAMKK2 (calcium/calmodulin dependent protein kinase kinase 2)
- CAPNS1 (calpain small subunit 1)
- CDC25B (cell division cycle 25B)
- CDC45 (cell division cycle 45)
- CDK6 (cyclin dependent kinase 6)
- CDKN1A (cyclin dependent kinase inhibitor 1A)
- CHD5 (chromodomain helicase DNA binding protein 5)
- CHKA (choline kinase alpha)
- CHRNG (cholinergic receptor nicotinic gamma subunit)
- CORIN (corin, serine peptidase)
- CRNN (cornulin)
- CTNNA1 (catenin alpha 1)
- CYP1A1 (cytochrome P450 family 1 subfamily A member 1)
- DHRS9 (dehydrogenase/reductase 9)
- DKC1 (dyskerin pseudouridine synthase 1)
- DNAJB1 (DnaJ heat shock protein family (Hsp40) member B1)
- DRD3 (dopamine receptor D3)
- DSG2 (desmoglein 2)
- EEF1D (eukaryotic translation elongation factor 1 delta)
- EIF4E2 (eukaryotic translation initiation factor 4E family member 2)
- EPRS1 (glutamyl-prolyl-tRNA synthetase 1)
- ETHE1 (ETHE1 persulfide dioxygenase)
- EVA1B (eva-1 homolog B)
- FKBP1A (FKBP prolyl isomerase 1A)
- FN3K (fructosamine 3 kinase)
- GOLPH3L (golgi phosphoprotein 3 like)
- GP2 (glycoprotein 2)
- GTF2IRD1 (GTF2I repeat domain containing 1)
- GTF3A (general transcription factor IIIA)
- HCG4 (HLA complex group 4)
- IFNA2 (interferon alpha 2)
- KDSR (3-ketodihydrosphingosine reductase)
- LINC00574 (long independently transcribed non-coding RNA 574)
- LINC01565 (long independently transcribed non-coding RNA 1565)
- MSH6 (mutS homolog 6)
- NCAPD2 (non-SMC condensin I complex subunit D2)
- PLPP1 (phospholipid phosphatase 1)
- PRDM16 (PR/SET domain 16)
- PVRIG (PVR related immunoglobulin domain containing)
- RAE1 (ribonucleic acid export 1)
- RXYLT1 (ribitol xylosyltransferase 1)
- SKIC2 (SKI2 subunit of superkiller complex)
- SMYD3 (SET and MYND domain containing 3)
- WSB1 (WD repeat and SOCS box containing 1)
- ZSCAN12 (zinc finger and SCAN domain containing 12)
- ZSCAN16 (zinc finger and SCAN domain containing 16)
- ZYX (zyxin)
- ZZEF1 (zinc finger ZZ-type and EF-hand domain containing 1)

Set: CPC006 RKO 6H-curcubitacin i-10.0
